Organism: Homo sapiens
Source: CM4AI KOLF21J CRISPRi Gene Perturbation Atlas, Harmonizome

Up-regulated genes (238):
CIB1, ENTPD2, PLGLB2, CFB, FKRP, CSF3R, INPPL1, ASGR1, RC3H2, OR2AG1, TOB2, ACSM5, PGR, BMP5, GNRH1, RNF183, ZNF692, MIF4GD, CDK12, EPCIP, FAM90A12, SAA1, ZFHX3, GTSF1, FBXO39,
FNDC11, TLE6, TACR2, PARP10, THEMIS, NCK2, ANKRD55, HEATR9, KCNJ8, PENK, CORIN, RPA4, CCDC28A, JMY, ITGA7, MAP3K19, PRDX6, PPP1R7, LOXHD1, BDKRB1, PARP3, SCNN1G, CIST1, ARL6, SNX31,
OR52A5, GMNC, HK3, MAMLD1, TMEM235, ZNF66, CA5A, LIX1, ANKRD62, PAPOLB, PCLO, KYNU, LYG2, CRNKL1, FETUB, CH25H, ZNF470, NDST4, GOLGA6B, ST3GAL3, H2BW2, MYBPC3, NBPF8, SLC16A9, PFN4,
ELL, CD300A, HLX, STARD5, SERPINA11, PIWIL1, BOLL, TUBGCP2, ELSPBP1, MS4A15, ANXA10, FOXD1, GSC2, TIMP4, PGCKA1, SHROOM4, OR7A17, KHDC3L, NR1I3, GOLGA8T, SULT1A4, CCL27, WRN, CATIP, SLC6A20,
PSME2, H3C13, ERFL, PRSS41, ANKRD18A, FCER1A, GPR22, NCMAP, ZNF556, TMPRSS11A, TESPA1, CPLX3, UGT2A1, CEBPA, TNFSF4, PCDHGB3, NAV1, LOC122526780, POGLUT2, C1QL4, SERPINE3, PRELP, LPAR5, IMPA1, MTTP,
PDF, ANKS4B, WFDC9, ARHGAP15, ZEB2, PTGDR2, UBXN10, ZNF473, CFHR3, SLC22A7, SLC35G6, ARHGDIB, ESPNL, TMDD1, HROB, ARID3A, SRSF8, CRAMP1, OR13G1, GCHFR, GDF10, CGB7, AJUBA, OR52H1, NOS2,
ENTREP3, TCN1, PPP1R3C, NOS1, RIPOR3, ZNF596, AOC1, CPN2, CHRM1, ARHGAP20, CD19, ADGRF5, PGF, YIF1B, PRR35, CPNE6, DPRX, IRX5, PERM1, CD8B, TBX15, OR10AG1, BRDT, IL31RA, CLEC18B,
MYO1A, MAGEA2, NARS1, IFITM10, AVPR2, TREX2, MAPKAPK2, TAS2R19, SLC28A1, GDF7, EFCAB9, TDO2, NRROS, PRSS36, MAGED4, CD160, CYP17A1, GALR3, TSGA10IP, KIAA1755, MAGIX, CXCL14, FKBP1C, SYCP1, PRMT9,
KLHL35, BTK, HDX, RUVBL1, TMEM68, BDKRB2, THRSP, GPRASP3, ZFP30, IL19, KIF13A, CASQ1, OR52E4, RSPRY1, HNF4A, SPAG8, ELOVL7, KLRF1, P2RY6, LRRC15, HLA-G, CDC14C, FOXC2, SLC26A8, RBM4,
SLC17A6, ZNF831, PBXIP1, PRR15L, UNC13C, EXOSC5, SPACA5, PTGFR, SLC26A1, DLX4, WDR81, CYB561D1, KCNJ9

Silenced gene: TOR1AIP1
